Silenced gene: KMT2A
Species: Homo sapiens
Database: CM4AI KOLF21J CRISPRi Gene Perturbation Atlas, Harmonizome

Up-regulated genes (252):
ADAM20 ADAM7 ADRB3 AJM1 ALOX15 ALX4 AMIGO3 ANGPTL5 ANKRD33 ANKRD61 ANXA13 APOBEC3A APOBEC3H ARL14EPL ARMC12 ARMH1 ASIC2 ATP6V0A4 ATP6V0B B3GALNT1 BCO1 BDH1 C1orf53 C4orf54 CALB1
CAPN2 CBLB CBX8 CCDC187 CCDC190 CCDC39 CCDC9B CD22 CDH5 CDIPT CFHR3 CHST5 CIMIP6 CLCNKB CLEC20A CNR2 CNTROB COL7A1 CRB1 CSF3R CTC1 CTSZ CXCR2 CYP2C9 CZIB
DAAM2 DDTL DNAAF6 DNAH8 DRD5 EDN3 EEF2 EFTUD2 EGR2 EIF3B EOLA1 EPHB3 ERAP2 ERVFRD-1 EXOC1L EXOG F13B F2 FAM221B FBXO36 FBXW10 FGF7 FPR1 FSIP2 FUT6
FYB1 G6PC1 GABRA6 GAS2L2 GCM2 GDPGP1 GJA4 GNG13 GOLGA8T GPANK1 GPX1 GRAP2 GRIN2C GZF1 H4C14 HAUS6 HBA1 HHEX HNF1A HPCAL4 IFIT1B IFIT2 IFITM2 IGIP IHO1
ING1 INSRR IRX5 ISM2 ITGAD ITIH2 KAZALD1 KCNJ11 KCNQ5 KLHL1 KLK8 KRT15 LAMTOR2 LANCL3 LGALS2 LIM2 LLGL1 LOC122526780 LOC124906892 LRRC15 LRRC43 LRRC55 LURAP1L MACO1 MAGEB1
MAGEC3 MDK MGP MOS MPV17L2 MS4A6E MSANTD4 MUC6 MYEOV MYPOP NACA2 NAT16 NDST2 NHLRC1 NINJ1 NKX3-2 NMBR NOTUM NPAS4 NPHS1 NPM2 NPRL2 NR2F6 NT5C1B NTRK2
NUCLEOLIN OLAH OR14A2 OR2A14 OR2T8 OR52E5 OR56A4 OR56B1 ORC1 OXGR1 PADI1 PADI6 PDF PHOX2A PKIA PLA2G4F PLCB1 PMP22 PPEF2 PPP1R14D PROSER1 PSG9 PSPN PTGS2 PTTG2
PTX3 RAB7B RAI2 RDH16 RETNLB RND2 RNF39 RPL29 RPL3L RPS6KA3 RRM2 RSPO1 RTBDN RTF1 RTL9 RUSC1 RWDD2A SAA4 SAMD3 SBSN SCN2B SEMG1 SEPTIN14 SERPINI1 SH2B1
SH2D6 SIGLEC5 SLC17A1 SLC22A11 SLC25A40 SLC46A2 SLC6A13 SLC7A9 SMIM43 SNW1 SPDYE6 SPI1 SPINT4 ST6GALNAC1 SYNGR4 SYT5 TANC1 TBP TDO2 TEX38 TF TGM4 THAP3 TINAG TIPARP
TKTL1 TMC3 TMEM151A TMEM176A TMEM270 TMEM71 TNNI3 TPPP TPSAB1 TRAPPC3L TRPM5 TTC7B UBOX5 UCP1 UGT2B4 UPF3A VIT VMAC VSX2 XKR3 XPNPEP2 YY2 ZC2HC1B ZFP2 ZIM2
ZNF804A ZNF805
